# LJP005 HT29 24H-PD-184352-3.33

Organism: Homo sapiens
Source: Enrichr library LINCS L1000 Chem Pert
Set type: genes differentially expressed after treatment with a drug or compound
Resource: https://clue.io/

Up-regulated or higher (119):
- QPRT (quinolinate phosphoribosyltransferase)
- UCP2 (uncoupling protein 2)
- KLHL9 (kelch like family member 9)
- ACKR3 (atypical chemokine receptor 3)
- TMPRSS3 (transmembrane serine protease 3)
- SLC4A4 (solute carrier family 4 member 4)
- REG1A (regenerating family member 1 alpha)
- FAM13A (family with sequence similarity 13 member A)
- CALCOCO1 (calcium binding and coiled-coil domain 1)
- RAB9A (RAB9A, member RAS oncogene family)
- HSD17B4 (hydroxysteroid 17-beta dehydrogenase 4)
- GULP1 (GULP PTB domain containing engulfment adaptor 1)
- C1RL (complement C1r subcomponent like)
- GSN (gelsolin)
- PPIC (peptidylprolyl isomerase C)
- JCHAIN (joining chain of multimeric IgA and IgM)
- DECR1 (2,4-dienoyl-CoA reductase 1)
- SLC35E2B (solute carrier family 35 member E2B)
- CFTR (CF transmembrane conductance regulator)
- ERBB3 (erb-b2 receptor tyrosine kinase 3)
- IDH1 (isocitrate dehydrogenase (NADP(+)) 1)
- PBLD (phenazine biosynthesis like protein domain containing)
- LXN (latexin)
- ASAH1 (N-acylsphingosine amidohydrolase 1)
- TM7SF2 (transmembrane 7 superfamily member 2)
- ITM2C (integral membrane protein 2C)
- BBS1 (Bardet-Biedl syndrome 1)
- PROS1 (protein S)
- BCL6 (BCL6 transcription repressor)
- PNRC1 (proline rich nuclear receptor coactivator 1)
- DTX4 (deltex E3 ubiquitin ligase 4)
- ARMCX3 (armadillo repeat containing X-linked 3)
- H2BC5 (H2B clustered histone 5)
- ALDH2 (aldehyde dehydrogenase 2 family member)
- LY75 (lymphocyte antigen 75)
- PLPP3 (phospholipid phosphatase 3)
- DDX17 (DEAD-box helicase 17)
- DEFB1 (defensin beta 1)
- H2AC6 (H2A clustered histone 6)
- CCNG1 (cyclin G1)
- GATD3 (glutamine amidotransferase class 1 domain containing 3)
- KCNMA1 (potassium calcium-activated channel subfamily M alpha 1)
- SELENBP1 (selenium binding protein 1)
- F13A1 (coagulation factor XIII A chain)
- TSPAN12 (tetraspanin 12)
- BAZ2B (bromodomain adjacent to zinc finger domain 2B)
- PDZK1IP1 (PDZK1 interacting protein 1)
- RARRES1 (retinoic acid receptor responder 1)
- CDH1 (cadherin 1)
- SAT1 (spermidine/spermine N1-acetyltransferase 1)
- TSC22D3 (TSC22 domain family member 3)
- MAF (MAF bZIP transcription factor)
- CYP4B1 (cytochrome P450 family 4 subfamily B member 1)
- CTSB (cathepsin B)
- WDTC1 (WD and tetratricopeptide repeats 1)
- TTC39A (tetratricopeptide repeat domain 39A)
- ORAI3 (ORAI calcium release-activated calcium modulator 3)
- PDCD4 (programmed cell death 4)
- IGBP1 (immunoglobulin binding protein 1)
- TMC5 (transmembrane channel like 5)
- N4BP2L1 (NEDD4 binding protein 2 like 1)
- RAB31 (RAB31, member RAS oncogene family)
- HMGCL (3-hydroxy-3-methylglutaryl-CoA lyase)
- PAPSS2 (3'-phosphoadenosine 5'-phosphosulfate synthase 2)
- BNIP3L (BCL2 interacting protein 3 like)
- CITED2 (Cbp/p300 interacting transactivator with ED-rich tail 2)
- AFF1 (ALF transcription elongation factor 1)
- FGFR2 (fibroblast growth factor receptor 2)
- TOX (thymocyte selection associated high mobility group box)
- CCNG2 (cyclin G2)
- YPEL5 (yippee like 5)
- TPP1 (tripeptidyl peptidase 1)
- ALDH5A1 (aldehyde dehydrogenase 5 family member A1)
- AMACR (alpha-methylacyl-CoA racemase)
- CAT (catalase)
- CTSA (cathepsin A)
- RAB13 (RAB13, member RAS oncogene family)
- QPCT (glutaminyl-peptide cyclotransferase)
- GSDMB (gasdermin B)
- HBP1 (HMG-box transcription factor 1)
- CBLB (Cbl proto-oncogene B)
- WLS (Wnt ligand secretion mediator)
- NMRK1 (nicotinamide riboside kinase 1)
- CMAHP (cytidine monophospho-N-acetylneuraminic acid hydroxylase, pseudogene)
- SLC1A1 (solute carrier family 1 member 1)
- GABARAP (GABA type A receptor-associated protein)
- NUPR1 (nuclear protein 1, transcriptional regulator)
- PSAP (prosaposin)
- FCGBP (Fc gamma binding protein)
- PIK3IP1 (phosphoinositide-3-kinase interacting protein 1)
- VDAC1 (voltage dependent anion channel 1)
- CXADR (CXADR cell adhesion molecule)
- PYCARD (PYD and CARD domain containing)
- CYFIP2 (cytoplasmic FMR1 interacting protein 2)
- MVP (major vault protein)
- TTC3 (tetratricopeptide repeat domain 3)
- SESN1 (sestrin 1)
- SH3BGRL (SH3 domain binding glutamate rich protein like)
- PFKL (phosphofructokinase, liver type)
- CCPG1 (cell cycle progression 1)
- VPS13B (vacuolar protein sorting 13 homolog B)
- GLUL (glutamate-ammonia ligase)
- WIPI1 (WD repeat domain, phosphoinositide interacting 1)
- KLHL24 (kelch like family member 24)
- PROM1 (prominin 1)
- CCN3 (cellular communication network factor 3)
- GOLGA8A (golgin A8 family member A)
- WFDC2 (WAP four-disulfide core domain 2)
- SOX4 (SRY-box transcription factor 4)
- HMOX1 (heme oxygenase 1)
- HEPH (hephaestin)
- DAB2 (DAB adaptor protein 2)
- CFB (complement factor B)
- FOXO4 (forkhead box O4)
- RRAGC (Ras related GTP binding C)
- TST (thiosulfate sulfurtransferase)
- PECR (peroxisomal trans-2-enoyl-CoA reductase)
- PSMB8 (proteasome 20S subunit beta 8)
- PLCB4 (phospholipase C beta 4)

Down-regulated or lower (143):
- NPM3 (nucleophosmin/nucleoplasmin 3)
- UPP1 (uridine phosphorylase 1)
- AMD1 (adenosylmethionine decarboxylase 1)
- IFRD2 (interferon related developmental regulator 2)
- UCK2 (uridine-cytidine kinase 2)
- CEMIP (cell migration inducing hyaluronidase 1)
- FOSL1 (FOS like 1, AP-1 transcription factor subunit)
- ADORA2B (adenosine A2b receptor)
- EGR1 (early growth response 1)
- SRM (spermidine synthase)
- MELK (maternal embryonic leucine zipper kinase)
- ABCC5 (ATP binding cassette subfamily C member 5)
- CEP55 (centrosomal protein 55)
- CENPA (centromere protein A)
- BUB1 (BUB1 mitotic checkpoint serine/threonine kinase)
- AREG (amphiregulin)
- GATAD2A (GATA zinc finger domain containing 2A)
- SKP2 (S-phase kinase associated protein 2)
- PTGS2 (prostaglandin-endoperoxide synthase 2)
- POLE3 (DNA polymerase epsilon 3, accessory subunit)
- AURKA (aurora kinase A)
- LMNB2 (lamin B2)
- PLK1 (polo like kinase 1)
- AGPAT5 (1-acylglycerol-3-phosphate O-acyltransferase 5)
- MCM5 (minichromosome maintenance complex component 5)
- AKAP12 (A-kinase anchoring protein 12)
- GINS1 (GINS complex subunit 1)
- MYC (MYC proto-oncogene, bHLH transcription factor)
- CCNA2 (cyclin A2)
- CKS1B (CDC28 protein kinase regulatory subunit 1B)
- ELOVL6 (ELOVL fatty acid elongase 6)
- KIF20A (kinesin family member 20A)
- SPC25 (SPC25 component of NDC80 kinetochore complex)
- CDC6 (cell division cycle 6)
- TPX2 (TPX2 microtubule nucleation factor)
- PHLDA1 (pleckstrin homology like domain family A member 1)
- NCAPG (non-SMC condensin I complex subunit G)
- DUSP6 (dual specificity phosphatase 6)
- SLC35F2 (solute carrier family 35 member F2)
- MCM6 (minichromosome maintenance complex component 6)
- KIF18B (kinesin family member 18B)
- RFC2 (replication factor C subunit 2)
- NCAPH (non-SMC condensin I complex subunit H)
- PRC1 (protein regulator of cytokinesis 1)
- BIRC5 (baculoviral IAP repeat containing 5)
- SHCBP1 (SHC binding and spindle associated 1)
- MCM10 (minichromosome maintenance 10 replication initiation factor)
- CDC45 (cell division cycle 45)
- PDSS1 (decaprenyl diphosphate synthase subunit 1)
- MCM3 (minichromosome maintenance complex component 3)
- NUP98 (nucleoporin 98 and 96 precursor)
- POLE2 (DNA polymerase epsilon 2, accessory subunit)
- SNRPD1 (small nuclear ribonucleoprotein D1 polypeptide)
- GINS2 (GINS complex subunit 2)
- NEK2 (NIMA related kinase 2)
- CDKN3 (cyclin dependent kinase inhibitor 3)
- ASPM (assembly factor for spindle microtubules)
- RRM2 (ribonucleotide reductase regulatory subunit M2)
- CENPU (centromere protein U)
- DKK1 (dickkopf Wnt signaling pathway inhibitor 1)
- LEF1 (lymphoid enhancer binding factor 1)
- NOLC1 (nucleolar and coiled-body phosphoprotein 1)
- ASF1B (anti-silencing function 1B histone chaperone)
- NETO2 (neuropilin and tolloid like 2)
- FABP5 (fatty acid binding protein 5)
- CDC20 (cell division cycle 20)
- TYMS (thymidylate synthetase)
- FST (follistatin)
- PRIM1 (DNA primase subunit 1)
- CDCA4 (cell division cycle associated 4)
- CDK1 (cyclin dependent kinase 1)
- ECT2 (epithelial cell transforming 2)
- CHEK2 (checkpoint kinase 2)
- MCM7 (minichromosome maintenance complex component 7)
- DBF4 (DBF4-CDC7 kinase regulatory subunit)
- MRTO4 (MRT4 homolog, ribosome maturation factor)
- MAD2L1 (mitotic arrest deficient 2 like 1)
- RFC3 (replication factor C subunit 3)
- NME1 (NME/NM23 nucleoside diphosphate kinase 1)
- DDX39A (DExD-box helicase 39A)
- ANP32E (acidic nuclear phosphoprotein 32 family member E)
- MCM4 (minichromosome maintenance complex component 4)
- COL1A2 (collagen type I alpha 2 chain)
- ATAD2 (ATPase family AAA domain containing 2)
- LPL (lipoprotein lipase)
- FGFBP1 (fibroblast growth factor binding protein 1)
- NOP16 (NOP16 nucleolar protein)
- PAICS (phosphoribosylaminoimidazole carboxylase and phosphoribosylaminoimidazolesuccinocarboxamide synthase)
- DKC1 (dyskerin pseudouridine synthase 1)
- PA2G4 (proliferation-associated 2G4)
- MCM2 (minichromosome maintenance complex component 2)
- SYNCRIP (synaptotagmin binding cytoplasmic RNA interacting protein)
- BOP1 (BOP1 ribosomal biogenesis factor)
- CDC25A (cell division cycle 25A)
- SUV39H1 (SUV39H1 histone lysine methyltransferase)
- PAX5 (paired box 5)
- TRIP13 (thyroid hormone receptor interactor 13)
- PUS7 (pseudouridine synthase 7)
- PHLDA2 (pleckstrin homology like domain family A member 2)
- DDX21 (DExD-box helicase 21)
- DTL (denticleless E3 ubiquitin protein ligase adapter)
- NDC1 (NDC1 transmembrane nucleoporin)
- TACC3 (transforming acidic coiled-coil containing protein 3)
- MYBL1 (MYB proto-oncogene like 1)
- UBE2C (ubiquitin conjugating enzyme E2 C)
- NDUFAF4 (NADH:ubiquinone oxidoreductase complex assembly factor 4)
- MYBL2 (MYB proto-oncogene like 2)
- PBK (PDZ binding kinase)
- CHEK1 (checkpoint kinase 1)
- NOP56 (NOP56 ribonucleoprotein)
- CENPN (centromere protein N)
- RRP15 (ribosomal RNA processing 15 homolog)
- EXO1 (exonuclease 1)
- SNRPB (small nuclear ribonucleoprotein polypeptides B and B1)
- VRK1 (VRK serine/threonine kinase 1)
- AURKB (aurora kinase B)
- TIPIN (TIMELESS interacting protein)
- FBL (fibrillarin rRNA 2'-O-methyltransferase)
- PRMT1 (protein arginine methyltransferase 1)
- DLGAP5 (DLG associated protein 5)
- HPRT1 (hypoxanthine phosphoribosyltransferase 1)
- TTK (TTK protein kinase)
- LOXL1 (lysyl oxidase like 1)
- PPAT (phosphoribosyl pyrophosphate amidotransferase)
- ORC6 (origin recognition complex subunit 6)
- IL13RA2 (interleukin 13 receptor subunit alpha 2)
- PNO1 (partner of NOB1 homolog)
- FAM216A (family with sequence similarity 216 member A)
- RANBP1 (RAN binding protein 1)
- SEH1L (SEH1 like nucleoporin)
- P2RX5 (purinergic receptor P2X 5)
- UBE2S (ubiquitin conjugating enzyme E2 S)
- YKT6 (YKT6 vesicular SNARE protein)
- ODC1 (ornithine decarboxylase 1)
- FEN1 (flap structure-specific endonuclease 1)
- IER3 (immediate early response 3)
- CDCA3 (cell division cycle associated 3)
- IGF2BP3 (insulin like growth factor 2 mRNA binding protein 3)
- RAD51 (RAD51 recombinase)
- ABCE1 (ATP binding cassette subfamily E member 1)
- OIP5 (Opa interacting protein 5)
- NIP7 (nucleolar pre-rRNA processing protein NIP7)
- UCHL1 (ubiquitin C-terminal hydrolase L1)
